Organism: Mus musculus
Source: Enrichr library RNAseq Automatic GEO Signatures Mouse
Set type: genes differentially expressed between conditions of a GEO RNA-seq study

Up-regulated or higher (250):
Abtb3, Acot7, Adamts15, Agfg2, Ahdc1, Akain1, Aldoc, Arap1, Arhgef33, Arl4c, Armh4, Asgr1, Asph, Atl2, Atp1b1, Atp2a3, Atp5f1a, Atp5f1b, Atp5f1c, Atp5mc1, Atp5mc3, Atp5pb, Atp5pd, Atp5pf, Atp5po,
Auh, B3gnt5, Bcar1, Bcat1, Bhlhe22, Bzw2, Ca7, Ca8, Cacna1g, Cacna2d2, Cacng2, Calb1, Casq2, Ccdc107, Cd24a, Cdk5rap2, Cds1, Cend1, Cep126, Cep76, Cerk, Chchd2, Chga, Cited2, Ckap4,
Clec2l, Clmp, Clstn3, Cog7, Col18a1, Corin, Cox5a, Cox7b, Coxfa4, Cplx1, Creg1, Csdc2, Ctsl, Cystm1, Cyth3, Dipk1b, Dipk2a, Dner, Doc2b, Dusp10, Dym, Epc1, Eps8l2, Erg28, Erp29,
Esrrb, Esrrg, Fam107b, Fam174b, Far2, Fgd3, Fgf11, Fgf7, Fh1, Fkbp3, Fkbp4, Flt3, Fndc5, Foxp4, Gabarapl2, Gabrg2, Gad1, Gapdh, Garnl3, Gchfr, Gdpd5, Gm10053, Cycs, Gng13, Got1, Grid2,
Grid2ip, Grm1, H2-D1, H2-T13, Hapln4, Hbegf, Hes3, Hhatl, Homer3, Hpcal1, Hspa5, Icmt, Id2, Ift27, Il22, Il22b, Il4ra, Ina, Inpp5a, Inpp5e, Inpp5j, Itgb1bp1, Itm2b, Itpr1, Kcnc3,
Kcng4, Kcnip1, Kit, Kitl, Krt25, Lancl1, Laptm4b, Ldhb, Lhx1, Lhx5, Lingo3, Lmo2, Lrp1, Lrrc38, Lrrfip1, Mdh1, Mdh2, Meis3, Mpc2, Mtss1, Ndufab1, Ndufb5, Ndufc2, Ndufs2, Ndufs4,
Ndufs8, Ndufv2, Nefh, Nek2, Nog, Npr1, Nptx1, Nrk, Nsg1, Ntn1, Pacsin2, Parp1, Pcp2, Pcp4, Pcsk6, Pdcl, Pde5a, Pde9a, Pet100, Pkp3, Plcb3, Plekhd1, Plpp6, Plxdc1, Ppm1j,
Ppp1cc, Ppp1r17, Prdx2, Prdx5, Prkcd, Prkcg, Psd2, Ptprm, Ptprr, Pvalb, Rdh11, Reep2, Rgs8, Rmdn3, Rnf19b, Sbk1, Scd3, Sec61a1, Selenos, Sema4g, Sema7a, Sla, Spp1, Sgpp2, Shisa6,
Skor1, Skor2, Slc1a6, Slc20a1, Slc25a4, Slc25a5, Slc32a1, Slc36a1, Slc41a3, Slc5a1, Smim45, Smpx, Sorl1, Spry3, St8sia5, Stac, Steap2, Stip1, Stk17b, Stmn3, Sycp1, Syndig1, Syt2, Tecr, Tex261,
Tfap2b, Tlnrd1, Tm6sf1, Tmem200b, Tmem229b, Tmem255a, Tmem41a, Tmem59l, Tpm2, Trabd2b, Trim67, Trpc3, Tspan11, Ttll5, Tuba8, Ubash3b, Uqcrfs1, Washc2, Yif1b, Ywhah, Zbtb46, Zdhhc14, Zfp385a, Zfp385c

Down-regulated or lower (250):
5031439G07Rik, Abca2, Abhd4, Acap2, Acsbg1, Adcy2, Adcy5, Agrn, Agt, Ahi1, Akap5, Aldh1a1, Apod, Apoe, Aqp4, Arhgap21, Arhgap33, Arnt2, Arpp19, Arpp21, Asrgl1, Atp1a2, Atp1b2, Atp2b4, Atp6-ps,
Axl, Basp1, Bcas1, Bsn, Cacna2d1, Cacng3, Camk2a, Camkv, Carhsp1, Cd34, Cd82, Cd9, Celf5, Cers2, Chrm1, Cldn11, Clic4, Clu, Cmtm5, Cnn3, Cntn2, Cobl, Cracdl, Creg2, Cryab,
Csf1r, Cspg5, Csrp1, Ctso, Cx3cr1, Cxcl14, D430019H16Rik, Daam2, Dbi, Ddah1, Dio2, Dkk3, Dlg1, Ednrb, Efnb3, Enc1, Enpp2, Epas1, Epb41l2, Ermn, Fa2h, Fads1, Fads2, Fam107a, Fam163b,
Fgf13, Fgfr2, Fgfr3, Fth1, Fxyd6, Gabrb3, Gja1, Gjb6, Gjc3, Glul, Gm28438, Gm28661, Gm29216, Gnai2, Gng12, Gng7, Gpd1, Gpm6b, Gpr17, Gpr26, Gpr37, Gpr37l1, Gpr88, Gstm1, Hba-a1,
Hbb-bs, Hepacam, Hip1, Cpd, Hpcal4, Htr2c, Ids, Ildr2, Inka2, Jam2, Kcnb1, Kcnj10, Kcnj16, Kcnq3, Kcnq5, Klhl2, Laptm5, Litaf, Lmo4, Lpar1, Lrig1, Mal, Mal2, Map2, Marcks,
Marcksl1, Mast3, Mfge8, Mgll, Mlc1, Mmd2, Mobp, Mog, Mrtfb, mt-Atp6, mt-Co1, mt-Co2, mt-Co3, mt-Cytb, mt-Nd1, mt-Nd2, mt-Nd3, mt-Nd4, mt-Nd4l, mt-Nd5, mt-Nd6, Mt2, Mag, Mtrnr2l7, Myo6,
Myrf, Ncan, Ndrg1, Ndrg2, Necab1, Ngef, Nnat, Cnp, Nrsn1, Ntrk2, Ntsr2, Nwd1, Ogt, Pacs2, Padi2, Paqr8, Pbxip1, Pclo, Pdgfra, Pdlim5, Pex5l, Phactr1, Plaat3, Plekhb1, Pllp,
Plp1, Plpp3, Ccn3, Plxnb1, Prex1, Mbp, Prr18, Psat1, Ptgds, Ptn, Ptprj, Ptprz1, Qki, R3hdm1, Rapgef4, Rasgrp1, Rgs4, Rsrp1, S100a1, S100a16, S100b, S1pr1, Sash1, Scd1, Scd2,
Scn2a, Scn3b, Sdc3, Sdc4, Selenop, Serinc5, Serpine2, Sft2d2, Shisa7, Sipa1l1, Slc12a2, Slc1a2, Slc1a3, Gda, Slc38a3, Slc39a12, Slc44a1, Slc4a4, Slc6a11, Slc6a9, Snca, Snhg11, Sparc, Sprn, Stum,
Stx1a, Syngap1, Synpo, Syt1, Tgfa, Timp2, Timp4, Tmbim1, Tmeff1, Tmem229a, Tmem278, Tnfrsf19, Tns3, Tppp, Trank1, Trf, Ttr, Ttyh1, Ttyh2, Ugt8a, Vxn, Zcchc12, Zcchc24, Zeb2, Zfp365

Gene set: Tagger Swiss Army Knife GSE123420 2
Study: GSE123420
